# ZIC5 (DataSet_01_284)

Organism: Homo sapiens
Source: KnockTF
Method: differential expression after knockdown or knockout of a transcription factor or cofactor; direction is not given

Most changed genes, in the source's order (500):
MMP10, MMP1, EGR2, PTHLH, EGR1, INHBE, TAC1, STC1, LPAR6, CTH, SESN2, CYP1B1, SCG5, IL11, AMMECR1, CHAC1, S100P, PCK1, SULT1B1, ADAMTS6, SESN3, DDIT3, ALPK2, HAS2, LUM,
RBM46, KIAA0040, AREG, IGFBP3, ESM1, PLAGL1, PTPRZ1, RBM24, PCDH9, CYP1A1, GEM, CYB5R2, ITGA4, GDF15, UPP1, ARL6IP6, VLDLR, ANKRD1, FOS, EFEMP1, OCA2, EGR3, AZGP1, RGS17, TMEM45A,
PKIA, TBC1D19, MALAT1, ARRDC3, SPP1, VCAN, NCAPD2, OLFML2A, MEST, DRC8, RPL22L1, CABLES2, NANOS1, NEIL3, VANGL2, PTX3, TMC7, LHX1, FBXO6, KCNJ2, TLCD4, GPX7, SLC16A6, SACK1D, E2F5,
PLAC8, GRB10, ACP5, ECM1, SLC2A10, VSTM1, GPT2, GAP43, NIPSNAP3A, NTNG1, CNN3, TTC29, ATXN1, THAP10, CCL20, DCC, SPC25, CAB39L, CLTRN, CD163L1, SETX, ZDHHC20, SERPINB7, GSPT1, NPY1R,
GINS1, PDGFD, BMP6, SUCLG2, MNS1, ZNF432, ARL14, TMED6, GNG4, LONRF2, GRAMD1C, EBF1, YOD1, FOXM1, ASB9, SLC7A11, MYEF2, EDNRA, GALNT7, ZNF492, ZNF681, AURKA, DHRS2, IL1B, LSR,
CYP4X1, EGR4, C7, RGS4, HEY1, HMMR, KLHL28, MAP3K21, DSE, PKIB, DEPDC1B, ABTB3, RGS16, PHB2, ATF3, TWIST2, TMEM200B, ST6GALNAC3, SYT1, COL5A1, GPR160, C6orf141, HCP5, CBLB, CALB2,
S100A3, TNFRSF1B, SLITRK6, SNAI2, SKP2, DEPDC1, PTPRF, IL1A, ZNF404, LRRK2, NUCKS1, CBS, ASH2L, CEMIP2, PABPC1L, COXFA4L3, ZNF100, LAPTM5, ZNF702P, DNER, DCLRE1B, IL7R, HOXA2, HMOX1, ARHGAP42,
CAVIN3, S100A2, HPDL, ANLN, MYO10, AHNAK2, NRTN, FAM20C, PAK3, C1QBP, ZNF383, SERPINI1, FXYD3, AEBP1, ANKRD12, TPD52, ARRDC4, TAGLN3, STIM2, UCA1, PDE9A, SMARCA1, NEXN, SLC14A1, SKA3,
IL24, CCNA2, CYP2E1, BCL2A1, KIF18A, NUDT13, DPYS, PEMT, LGALS3, FAM201A, ITGA5, KRT6A, GPCPD1, FAABTP, WLS, GPR137B, NMRAL2P, PER2, PM20D2, WARS1, IGDCC4, JPH1, KBTBD8, APOO, OCRL,
DZIP3, POTEM, SERPINE1, SEL1L3, CA9, BPGM, CHSY3, HSPA2, NMU, RFLNB, AMN1, CNIH3, KRT7, FBXO32, SAMTOR, FAR2, L1CAM, MTMR11, C3, CPEB2, VOPP1, PPP1R15A, TOX2, DUSP2, DDIT4,
AOC2, NEFL, GRIK2, ARHGAP11A, IGF2R, SLC1A4, PRKCA, POGLUT3, TIPARP, DIPK1A, TTC7B, SALL1, INHBA, ZNF362, KCNJ5-AS1, C5AR1, MCTP1, FREM2, IL33R, CENPBD1P, CHRNA9, HDX, AHRR, B3GALT2, ACAT2,
EVI2B, TMEM98, CDC6, GNPNAT1, HMBS, FOXC2, STEAP2, SRGN, PGM1, SCD, TXNIP, ENPEP, NCAPH, TNFRSF11B, ZNF596, MMP8, ECM2, PGM2, PCK2, CCN6, CEP55, TENT5B, DDX6, IGFBP7, TMEM192,
SLITRK1, MLC1, PDE4DIP, GCA, PLS1, GLT8D2, GPR19, FERMT1, HAPLN1, IFRD1, PSPH, CENPK, SCG2, IFIT1, RGL1, IFT70A, CCNB2, MAP1LC3B, RSAD1, FZD2, BUB1B, ALDOC, GAL, SOX9, DAND5,
FOXF1, B3GLCT, KRT6B, IFTAP, USP43, ZNF697, CAPRIN2, PBK, AURKB, CD151, TNNT1, ZC3HAV1L, MSN, PRR3, SGO1, ITGA2, MXD1, PLCXD2, SLITRK5, TAF15, VSNL1, MMP3, KRT80, NMT2, DISP1,
NUF2, ZNF22, RORB, C12orf57, ABCA13, TP53, ACSS3, RASL10A, CDCA3, EIF5A, ASF1B, SOX11, GATA6, ADAM19, LAMB3, CHAC2, CCDC34, MOCOS, OBSL1, SLC16A4, ADORA2B, HERPUD1, PIGV, TLN2, CCNC,
PCLO, FAM133A, DLGAP5, JAG1, AFAP1L2, TUT7, MMD, IL20RB, TBC1D8, GPR85, NIBAN1, TXNDC16, CEBPG, ZNF557, SLC7A2, BTG1, ZNF274, PON2, SNCA, DCBLD1, NDP, IL27RA, PDCL2, KIF14, CIP2A,
SNX17, EEIG1, DUSP6, ACTA2, ENAH, IL1RAP, GLIPR1, EN2, C10orf90, CPVL, MFGE8, SPRY4, NFKBIZ, SLC38A2, OSBPL6, MYO5C, DOP1B, CITED4, ID2, DSEL, KHDRBS3, NFIL3, SMPDL3A, ULK1, TGM2,
SCAMP4, CAV2, NUDCD2, RFC3, HMGN5, NIPSNAP2, NCOA5, HDAC9, ZNF419, LOC100131691, TMEM163, BUB1, LEMD1, DKK3, MAD2L1, MTF1, VGLL3, SLFN5, OPN3, VCL, RGS7, SETBP1, CHST11, DECR1, MYOZ2,
CENPF, TNIK, CRISPLD1, CDK5R1, L3MBTL3, PDK4, SPC24, SALL2, CUTC, CHST14, CDK2AP2, EIF1B, YWHAH, NBEA, SPOCK1, KRCC1, EID3, NDRG1, SLC25A15, COLEC12, CDCA7, RGS19, SLC33A2, POLE2, PHLDB2,
RNF144A, ZNF682, ABCA1, LY6K, SERPINB2, NR2F2, MACROD1, APOBEC3B, PAPSS1, KCNG1, HOTAIR, KCNT2, KIF20B, NEIL2, POLR3G, ZNF718, CPNE2, AHR, ERI2, MMP9, ACP3, ZBTB34, MAP1LC3C, DHTKD1, GPX3
